trichostatin A-1153
Homo sapiens, Harmonizome dataset CMAP Signatures of Differentially Expressed Genes for Small Molecules

Set type: small molecule perturbation
Association: gene-small molecule associations by differential expression of gene following small molecule perturbation
Measurement: gene expression by microarray

Increased expression (99):
ADAM28, ADD3, ALOX5, AMIGO2, ANKRD6, APBB2, AREG, ARNT, ATP10D, ATP1B1, ATP6V1A, BCL6, BIK, BLVRA, BMAL1, CAMSAP2, CCL20, CD59, CPM, CPVL, CREB3, CREM, CTSV, CYLD, CYRIA,
DAB2, DKK2, DNAJB5, DNAJC1, DNAJC6, DOCK4, EFNA4, EPAS1, EXTL2, F11R, FAM13A, FNBP1L, FUCA1, GCH1, GLRX, H1-0, HOXA1, ID3, ITGB5, ITSN1, KRCC1, LZTS3, MAN1A1, MARCKS, MAX,
MLF1, MOB3B, MPZL1, MTSS1, MYBL1, MYH10, MYO1B, NCOA1, NMRK1, NR4A3, PAM, PAPSS2, PBXIP1, PCGF2, PCNX2, PFN2, PHC1, PJA1, PLS1, POU4F1, RGL1, RPS6KA2, SALL2, SCARB2, SCML1,
SERPINE2, SIDT1, SLC7A7, SP140L, ST3GAL5, STXBP1, TBC1D9, TCEA2, TIPARP, TMT1A, TNNT1, TPD52L1, TPMT, TRIB2, TRIM9, TSPAN13, TUBB2A, TUFT1, UNC119, WDR19, WLS, ZC4H2, ZCCHC24, ZNF696

Decreased expression (99):
ANKRD55, ATAD3A, BBC3, BRIX1, CAD, CAMTA2, CARD9, CCDC86, CHST12, CLSPN, CLTCL1, CNPY3, CTPS1, DECR2, DGLUCY, DHX35, DIP2A, DPH2, ENDOG, ENTR1, ERCC2, ERF, FAM53B, FXN, GRWD1,
HOMER3, HPS6, IFRD2, IGSF6, IMP4, KAT2A, KCNK5, KMT5A, LANCL2, LRP3, MACROD1, MAN2C1, MCRS1, METTL1, MFSD12, MLC1, MPDU1, MRPS34, MS4A6A, MYC, NOL12, NOL6, NR1D2, OPA3, P2RY2,
PAM16, PIM2, PISD, POLR1G, PPDPF, PPRC1, PRMT3, PRRG4, PRTN3, PTPRCAP, PUS1, PUS7, QTRT1, RAD54L2, RBM15B, RCC1L, RGS19, RNF122, RNH1, RPAP1, RRP1, RRP9, RRS1, S100A12, SLC5A6,
SMG1, SNHG3, SNORA21, SNUPN, TASL, TEDC2, THOP1, TIMCC, TMEM209, TPCN1, TRABD, TRMT2A, TSSC4, TTC27, TWNK, UBTF, UPF1, USP5, WNT10B, XKR8, ZNF408, ZNF675, ZNF767P, ZNF804A
